Set: IKBKE knockdown 96h HEPG2
Species: Homo sapiens
Database: Enrichr library L1000 Kinase and GPCR Perturbations
Set type: genes differentially expressed after knockdown, knockout, mutation or overexpression of the named gene
Resource: https://clue.io/

Up-regulated or higher (300):
ABCA2, ABCG4, ABHD8, ACOT11, ADAM20, ADAM30, ADAMTS7, ADCY9, ADCYAP1R1, ADM2, AKIRIN2-AS1, AMELX, ANKMY1, ANKRD26, APAF1, APC2, APOE, ARHGEF4, ARID5B, ARL15, ARL4D, ART4, ARVCF, ASMTL-AS1, ATG12,
ATG3, ATP2B3, ATP6V1C1, ATPAF2, B4GALT6, BAIAP2L2, BARX2, BCL2, BLTP1, BLZF1, BTRC, C14ORF56, C2CD3, C5AR2, C6orf47, CADM3, CAPN11, CCDC33, CCDC40, CCDC81, CCDC82, CD93, CDADC1, CDH22, CEND1,
CEP192, CEP41, CFAP410, CHRM4, CHRM5, CHRND, CHST5, CMA1, CMKLR2, CNOT4, CNOT8, CPLANE2, CRACDL, CTNND2, CTNS, CUL3, CYB561, CYP2A7P1, DCAF1, DCAF7, DDO, DDX42, DGCR5, DGKE, DISC1,
DRD2, DTNA, DYM, ERAP2, ERN1, ETV2, EXOC6B, EXOG, FAM149B1, FAM182B, FAM66D, FAM90A1, FBXO22, FETUB, FGF16, FGF21, FHL1, FN3K, FOXD2, FRMD4A, G6PC2, GALNT3, GCHFR, GDF15, GJA8,
GLE1, GLRB, GPR137, GPR25, GPR63, GRIK5, H2BC12, H6PD, HADHB, HEYL, HIF1A, HLA-DRB6, HNF4G, HOXA3, HOXC6, HPS5, HRH4, HSPBAP1, HTR1B, IDH3B, IFNA1, IGSF9B, IKBKB, INHA, INHBC,
INPP4B, INTS3, IP6K1, IRS4, KCNA4, KCNAB3, KCNC1, KCNH1, KCNH4, KCNK13, KCNV2, KCTD14, KIF17, KIF25-AS1, KISS1, KLF17P1, LARP4B, LCOR, LGALS13, LHX5, LIN37, LINC02249, LOC100129648, LOC100131510, LOC399904,
LOC440792, LPCAT3, LRRN2, LSM4, LTB4R, MAGIX, MAL, MAP9, MAPK4, MED9, MEGF6, MMP27, MPP3, MSRA, MTMR10, MTMR8, MTNR1A, MTOR, MYF5, MYH15, NCOA2, NDOR1, NEUROG3, NIPBL, NMBR,
NOS1, NPY2R, NPY6RP, NR4A3, NRXN2, NTN3, OBSCN, ODAD2, ODR4, OPRD1, OR7C1, OR7E19P, PAX1, PAX2, PAX8, PCDH11Y, PCDHB6, PCDHGA1, PCDHGA9, PDYN, PEX16, PFDN1, PFKFB2, PHF24, PHKG2,
PHLDB1, PI4K2A, PICK1, PIK3R4, PIWIL2, POU2F2, POU6F1, PPP1R13B, PPP1R14D, PPP4R3B, PRAMEF12, PREPL, PRKN, PRLH, PROP1, PRPF18, PRR34, PRX, PRY, PSKH1, PTCH2, PTPN6, RASGRP2, RBMXL2, RECQL5,
RFC1, RGSL1, RMC1, RPL37, RPL39, RPL7A, RPLP1, RPS18, RPS23, RPS6KA6, RRAGB, RRH, RUNX2, SCRN3, SELL, SHANK1, SHH, SLC10A2, SLC12A4, SLC14A2, SLC16A8, SLC22A13, SLC29A3, SLC4A5, SLC8A1,
SLITRK2, SLITRK3, SPAST, SPRR3, SPTBN5, SSX5, STRN, SUGP1, SUPT7L, TAF11, TAS2R14, TBC1D29P, TBKBP1, TBX4, TCP10L3, TDRD12, TEX11, TGFB2, TNXB, TP53AIP1, TRPV5, TUBB7P, TULP1, UBE2L6, ULK1,
URB1, USP22, USP34, VPS33A, VPS45, VRTN, VWA5A, VWA7, WHR1, WNK1, WRNIP1, XIST, ZBTB33, ZCCHC4, ZCWPW1, ZFR, ZFR2, ZNF180, ZNF205-AS1, ZNF234, ZNF460, ZNF493, ZNF839, ZSCAN2, ZSWIM1

Down-regulated or lower (300):
CYP2F1, KAT6A, PIN1P1, ALDOAP2, TMEM39B, ST3GAL2, FZR1, PIGC, RPS29, MRPS11, ZNF3, FTL, SLC39A1, RWDD2A, SEC24C, KRTAP1-3, IST1, POLG, RPL3, MID1IP1, CPLX2, ERMP1, KRT35, KLHL36, LOC730227,
HSD17B10, R3HDM1, PHF20L1, FSHR, ASIC4, DIS3, LIG3, ASMT, CNR2, SETD2, KIR2DL2, BORA, AMELY, WRAP53, TADA3, BIRC5, PDE8A, FANCA, RDH8, NOP56, STX2, TINF2, KLHL25, EDEM1, SDK2,
CRYGA, DDX17, ZNF286A, B4GALNT1, HDAC1, PTGDR, GNAO1, HOXC13, ZBTB1, BMP3, PSMD2, CRHR2, PPP4R1, STK24, NOL6, RPL6, PLCG1, PRCC, FOXA2, RAD54L2, ANAPC13, C16orf95, JMJD4, ZNHIT2, FEV,
NIN, LMF1, RBP3, PUM2, MRPS16, REG1CP, SLCO1A2, ADH7, LRCH1, PREP, ST20, ETFB, CABIN1, GABRG3, DRG1, MYCNOS, LRCH3, CFAP74, FOXL1, GRM8, PES1, ZNF688, KIR2DS2, TCF25, ZFP64,
FAM76A, COPB2, THTPA, RPS15A, SLC6A5, JRK, GDAP1L1, HPS6, KIR2DS5, CALM2, LARGE1, RCAN3, MUS81, MYEF2, TNPO3, SPCS3, FOXN1, IFT122, UCKL1, RAG2, GCNT4, KCNE2, AP4S1, NKX3-2, PRMT2,
NDUFAF5, CYB561D2, BUB1, FOXP3, HEATR3, MRPS30, FAM13C, POLDIP3, AKAP6, DUS4L, SMPD3, RPS6, DTX2, U2AF2, KIR3DX1, OTUD7B, TTF1, ANXA2, SF3B3, CYP2B6, GDPD3, RCE1, KHDRBS1, TCF3, ARHGEF5,
SLC2A4, FZD9, TMEM243, ZNF444, METTL5, ZFX, LPP, ADCY1, ARHGEF1, FAM131B, PWP1, PSMA7, OR10C1, LRRC47, MAPK11, KDM4C, GRAP2, DNA2, CCSER2, FKBP15, PLOD3, C11orf16, PYGO1, KCNQ3, TIMP1,
CIAPIN1, MLLT10, IGHA1, CRYZ, ASF1B, TRAF2, RPS12, IHH, DELEC1, TMEM106B, ATMIN, UBE3A, FAM53B, NOL9, ILK, MED16, BAZ1B, THEM6, GRN, RNF11, CACNG5, PIGO, LMX1B, STMN1, MED22,
USP48, PFN1, SLC25A14, KLF12, VAX2, STIMATE, BORCS8, ZNF780B, PTPN9, PCDHA2, ANKRD36, IRF5, TRIM3, ARHGEF11, MCPH1, POU3F4, FBXO7, HSPA8, GUCA1B, HIRIP3, UNC45A, MTA1, ACAD10, ELOA2, SEC14L3,
NT5DC2, SUN2, HOXD12, KRT83, PVRIG, OSBPL10, HTR1D, OR2S2, DDX28, FOXC2, NKX6-1, ZNF408, TAAR3P, MON1B, TNK1, HIVEP3, TFIP11, PURG, TAF4, PKD2L2, PLA2G2E, DNAI2, DPYSL4, PRPF4, EXD3,
C13ORF41, N4BP1, DOCK2, ERBB2, C3orf52, GOSR2, BCL9, KRT33B, PROSER1, KRT23, RHAG, RIMS3, SACK1E, MC1R, SIGLEC5, USP19, ARSB, DPH5, GTSE1, VAC14, IKBKE, ATF4, LOC100131298, PRAMEF11, MRTFA,
CYP2A13, LSM5, SPTLC3, KIAA0408, ZNF202, UNC119, PREX2, PRRG2, NAA38, TNMD, KARS1, TBPL1, BTBD7, ARF4, LRRC8E, P3H3, PYCR3, KIR2DL1, GNS, SNAPC4, ANKRD40, SCGB2A1, SSTR2, PACS2, PLEKHM1
